Organism: Homo sapiens
Source: Enrichr library HDSigDB Human 2021
Set type: gene signatures collected for Huntington's disease research
Resource: https://www.hdinhd.org/

Genes (152):
OR56A5, KRTAP10-3, CDH11, NXNL1, OR4D11, CHRNB3, PALM2AKAP2, KRT85, OR5B21, PRRG3, PRM3, OR1D2, CHST3, AKR1B10, OR1D4, AGBL1, BECN2, OR6B1, GSC2, HTR5A, STEAP1, KRTAP10-6, LMX1A, IFNL3, STOML3,
SLC19A3, OR4D6, CDK5R2, LAD1, STEAP1B, H2BW1, PRSS2, UPP2, PMCH, CST13P, SCTR, OR1D5, USH1G, KRTAP10-2, SCRT2, APOB, CIMIP2C, PRSS1, AFP, AMTN, TYR, MBD3L1, KRTAP10-4, TMEM26, LHCGR,
FEZF1, OR5AC1, OR2M5, OR2M2, OR10A5, PRR35, MROH2B, KRTAP10-8, OR5A1, IFNL1, SEMA6D, CISD2, CCDC179, DMRT1, LDLRAD1, BMP7, ULBP1, KRTAP10-9, CALML5, PROKR2, CAMK1G, CLDN25, KCNJ9, OR2M3, KRT76,
BRINP3, LRIT1, GABRA3, PRSS3, GSG1L, OR1C1, ATP6V0D2, ANO1, OR6B2, TMEM82, IL22, ULBP3, VN1R2, C1QL1, ZNF648, KRTAP10-11, IRS4, OR10A2, NMUR2, BDKRB1, PFN3, RSPH1, TRDN, ZSWIM2, OR8B12,
SOX1-OT, FYB2, ULBP2, VSNL1, IFNL2, BHMT2, APLNR, SLC22A6, PRSS3P2, MASP1, ADAM2, SULT1E1, SLC6A5, KRTAP10-12, TBC1D21, OR2M7, IL1RAPL2, NRG3, KRTAP10-10, CES5A, HOXC13, KRTAP10-1, FAM13C, SOX3, SPRR3,
UNC13A, SPINK5, SCNN1G, VN1R3, ATP1B4, PMCHL1, PMCHL2, BCHE, ELFN2, AKR1B15, SPRED3, TRPC4, PCDHB12, ACTL7A, OR56B4, HOXD9, GLI2, KCNK15, PRDM14, PKNOX2, OTC, KRTAP10-5, TOPAZ1, DNAJB8, NEUROG3,
GPHB5, PCDHB11

Gene set: Genes Up-Regulated In Expression In Blood Of Patients With Total Motor Score Great Than 60 Vs 0-20 GSE51799
Study: GSE51799
